Organism: Homo sapiens
Source: Enrichr library LINCS L1000 Chem Pert
Set type: genes differentially expressed after treatment with a drug or compound
Resource: https://clue.io/

Up-regulated or higher (158):
PNP, C1QA, MEIS3P1, TLR5, APOE, PATJ, XK, FRMPD1, ACOX1, ARHGAP12, ZNF862, STUM, COPS8, DKK3, CACNG5, CCND2, OGFRL1, EDA, FAM174C, ATP2B1, C2CD2L, HIGD1B, GOLGB1, HSPH1, ENDOU,
ALDH7A1, TCP10L3, TFCP2, ZNF329, NSG2, APMAP, CRH, GNB5, COL1A1, CBFA2T2, DYRK2, CCND1, ODR4, CALCRL, DENND2D, IL25, WASHC3, NOX1, MELK, CHD8, NAXD, HUS1, TNK2, KCNMA1, KDM6A,
DECR2, PRCP, CCDC59, ANKRA2, FBXO42, KAZN, C11orf71, BZW1, NR0B2, CALHM2, C14orf93, DST, PAGR1, AKR1C3, ADRA1A, CAPG, ZNF83, C1QB, BNIP3, RRAGA, DR1, MARS1, AHCYL2, DSG2, CHRDL1,
WWC2, BATF, BCL7C, IGHM, MTMR7, HAB1, CD44, POLR2I, IL16, CACNA1D, BTF3P11, CHCHD7, ITPK1, CLN5, HLA-DRA, DCAF6, CCR9, COPZ2, WSB1, FBXL12, PPFIBP1, KIF18B, LMX1B, TRIM2, IL17RC,
FOXC2, UBE2C, TMEM230, CREBL2, TCTA, KDM4C, ABCB6, NCR1, CA12, ATP5MJ, TAF1A, OAT, NPM1, SPP1, AK2, ADGRG1, DICER1, ZNF586, ARHGAP28, MXI1, DCPH1, DCTD, NR0B1, ENPP1, TADA3,
EPS8L1, CIZ1, ZNF821, ATXN2L, BAP1, PTK2B, INTS9, CDC20, NBR1, LIMCH1, NOTCH1, IGSF3, CPOX, LAP3, FZD1, MAP2K2, TGFB2, PROM1, COPS7B, RAD50, AKR1C2, EI24, GHR, CPNE6, CCKBR,
TGOLN2, ARSD, LSM14A, KAZALD1, ARHGAP33, CDK13, CLTA, CDC14B

Down-regulated or lower (189):
DAXX, GINS1, APAF1, KIFBP, ERG, HRC, ALX3, CROCC, GNAS, RUVBL1, CAPZB, TMCO1, OXCT1, DGKA, LYRM1, BRD4, NDUFS3, PCM1, FEV, ATP6V1D, HEG1, ALOX5AP, BLCAP, IFNA14, C2,
ARHGAP33, CYP1A1, LSR, AP1M2, BCR, CD44, COL11A1, DEPDC5, FRMPD4, NRXN2, GK, EBP, CDC14B, FDPS, VCAN, CEP83, GDI2, RFNG, ACSBG1, PUF60, PSME2, DICER1, CPSF7, HCN2, ZNF395,
SHB, ATP4B, GLOD4, POU4F2, FAM163A, FGFR2, H3C8, ADGRB3, DLD, ELMO1, CD52, JPT2, BLK, ACTR5, AVPI1, H3C11, NIPSNAP1, GMIP, GAPDH, CDV3, CDH18, ARSB, C2CD2, APOC2, GFI1B,
LINC00574, NOSIP, COL16A1, CYP2A7P1, RECK, TOP2A, SUGCT, DPY19L2P2, MYL9, AKAP6, FGA, CCDC85B, H2AC8, KCNN2, CPNE6, CEACAM5, UBE3C, CAD, TFDP1, EED, HSPB1, DDX18, DCK, COL4A6, APPBP2,
NENF, EPRS1, DDX3X, GATA3, CHD7, UBE3B, SRC, RADX, AP3S2, ASB1, CCZ1, RPL23AP7, RFX5, ARHGAP25, COL10A1, PTPN1, BICD2, KCNA6, LAGE3, CSPG5, HADHB, ARID1A, NUS1P3, ADRB3, DUSP4,
CAMK2G, HNRNPA3P1, ANK1, BOP1, CNTLN, BNC1, ASPN, AMD1, LINC01565, DNPH1, IGFBP1, PLK1, CLXN, CDKL5, TAF6, DBN1, DEGS1, BCL2L10, VPS72, EYA2, FKBP1A, SH3BP5, ADCY2, ANKRD27, TIMM17B,
ARMC8, CD69, NPRL3, ALMS1, HBB, CDHR5, MVB12B, ZC2HC1C, CCT8L2, ACYP2, FPGT, DENR, BABAM2, MAPKAPK2, CPSF1, CDH2, FLRT2, CDC42SE1, GP2, FDFT1, HLA-DMA, STAT5B, CAPN1, PEBP1, CHAT,
CBX3, KNOP1, ADAMTS9, B4GALT7, GAA, SOX11, GTF2A1, COA1, MSH6, AP2S1, ATP5MJ, NTRK2, ACTR2, PPID

Set: CPC005 A375 24H-vorinostat-10.0
